OGT siOGT human GSE44624 sample 1841
Homo sapiens, Enrichr library Gene Perturbations from GEO

Study: GSE44624
Set type: genes differentially expressed after knockdown, knockout, mutation or overexpression of the named gene
Resource: http://www.ncbi.nlm.nih.gov/geo/

Up-regulated or higher (304):
AARS1, ABCC4, ACAT1, ACAT2, ACTG1, ACY1, AHCY, AIDA, AIRE, ALPP, AOC4P, AP1S1, APEH, APOO, ARCN1, ARF4, ARL2BP, ATF4, ATP5F1C, ATP5PB, ATP5PD, ATP5PO, ATP6V0E1, ATP6V1D, ATP6V1G1,
ATRAID, AURKAIP1, B2M, BMS1P1, BNIP3, BUD31, C1QBP, C21orf58, C2orf69, CALD1, CALM1, CALM2, CCNG1, CCR6, CDAN1, CERS6, CHCHD10, CHPT1, CISD1, CLDN7, CMBL, COPS7A, CPSF3, CREB1, CRLS1,
CSTB, CUEDC2, DBI, DDC, DDT, DGCR6L, DLD, DMC1, DPM1, DUSP19, DUSP3, DYNLL1, EEF1G, EEF2, EHF, EID2B, EIF3F, EIF3H, EIF3I, EIF3K, EIF3M, EIF4A1, EIF4A2, EIF4B, EIF4G2,
ELOVL5, EMC7, EPCAM, ERAP2, ERH, ETFB, FAM120A, FDFT1, FLJ43681, FLNB, FOLH1, GABPB2, GAGE12B, GAGE12C, GAGE12H, GAGE2A, GAGE4, GAGE5, GAGE7, GARS1, GDF15, GDI2, GGCT, GJC1, GLO1,
GPX1, GSE1, GTF2A2, GTF3A, GTPBP4, H2BC12, HECTD1, HIGD1A, HMGCS1, HNRNPA1P33, HNRNPD, HNRNPH1, HSD17B4, HSD17B7, HSP90AA1, HSP90B1, HSPA8, HSPB1, HSPD1, IARS2, IDH3B, IGF2R, IL10, IL18, IMPDH2,
INIP, ITIH5, ITPK1-AS1, KTN1, LDHA, LDHB, LILRB1, LILRB3, LIMCH1, LITAF, LOC100128288, LRRC37BP1, LRRC74BNL, LYPLAL1, MAGT1, MAL2, MANF, MAOA, MCM8, MCMDC2, MDH1, MDH2, METTL5, MORF4L1, MPC2,
MRFAP1, MRPL18, MRPL24, MRPL32, MRPL41, MRPL51, MRPS27, MRPS35, MT1X, MTDH, MYH9, NARS1, NCAM2, NDUFAB1, NDUFB11, NDUFB9, NDUFV2, NFIX, NOL7, NSA2, OCIAD1, ORC6, OSTC, PABPC1, PCLAF,
PDCD5, PDCD6, PDCD7, PDE4C, PEBP1, PFN1, PGRMC2, PIGY, PJA2, POLR2G, POTEF, PPA1, PPA2, PRDX1, PRDX3, PRDX5, PRMT1, PRNP, PRUNE2, PRXL2A, PSMA6, PSMB10, PSMB4, PTGES3, PTPMT1,
PURB, RACK1, RAMP2-AS1, RBIS, RBM47, RDH11, RMDN3, RN7SL1, RNA28S5, RPL10A, RPL13A, RPL13AP20, RPL13AP6, RPL15, RPL17, RPL19, RPL21P28, RPL23, RPL23AP64, RPL24, RPL27, RPL3, RPL39, RPL4, RPL41,
RPL6, RPL7, RPLP0, RPLP1, RPS11, RPS13, RPS15, RPS15A, RPS17, RPS19, RPS2, RPS25, RPS27, RPS28, RPS3A, RPS4X, RPS4Y1, RPS6, RPS8, RPSAP9, RRP7BP, SARAF, SCD, SCOC, SDHB,
SELENOF, SET, SHCBP1, SHMT2, SKIC8, SLC16A12, SLC25A3, SLC35B1, SLC45A3, SLC71A3P, SLC7A5P2, SOD1, SPCS1, SPTLC1, SS18L2, SSBP1, SSR4, STEAP2, STT3A, STUB1, SUMO2, TAF15, TARS1, TCAF1, TM7SF2,
TMA7, TMBIM6, TMED2, TMEM14A, TMEM14B, TMEM17, TMEM230, TMX2, TOMM20, TRAPPC4, TUBA1C, TUBB4B, UBA52, UBAC1, UBE2E1, UQCRH, UQCRHL, USP49, XPNPEP3, XTBD1, YBX1, YWHAQ, ZMAT3, ZNF14, ZNF430,
ZNF486, ZNF549, ZNF674, ZNF876P

Down-regulated or lower (296):
TSR2, TMEM59, GNL2, SSU72, PTRH2, TMEM238, SCNN1A, KAT14, BCYRN1, SRP14, APEX1, FOXA1, BOP1, NDUFS7, LSM1, ATP6V0E2, STRA13, LASP1, RPL5, TUBA1B, CDC45, ARL6IP5, DCTPP1, OST4, HACL1,
ECHS1, YWHAB, RPS3, EIF3B, GNB1, IRX3, H3P6, RHOA, VCP, ASCC2, COX17, ZFR, GHITM, ASPSCR1, VDAC1, ATP5ME, NDUFA12, COX5B, LAMTOR1, ATP5F1EP2, PCCB, PCBP1, H2AZ1, PSMB6, SEC61G,
RPL36AL, HMG20B, NUP62, SEC11C, ATP6AP1, RING1, CHLSN, RAB17, PTTG1, ARPC3, H2AC18, COX5A, SEC61B, SAE1, GTPBP6, VPS51, KLK4, TXN, SRSF6, LRRC26, RPL27A, BAG3, RPS14, MTCH1, H2AC20,
TMEM258, SNAR-A1, POLR1D, NDUFS5, RASSF7, RPS18, MYL6, CCND3, MRPL36, CKS2, SNRPB, RPS29, EBNA1BP2, RPS21, PRICKLE4, THOC7, TMEM87A, PRC1, RPS9, RPS27A, ATPAF1, SLC25A5, EIF3L, PRPF19, EMC3,
RPS16, NUCB1, TMEM205, E4F1, NBDY, H4C3, LRRC41, SH3GLB2, COX7C, FAM53C, FASN, SEPTIN9, SLC25A39, NT5C, CALM3, PSMB3, CDT1, MYL12B, ATP5PF, UBB, AMD1, RPL12, DNAJC9, MARCKSL1, TPT1,
RPS20, SRSF9, SQSTM1, BTBD2, DHRS7, LSM2, SLIRP, RPL35, SRPRB, SF3B3, SF3B4, CCDC106, FBL, PSMC1, EVL, PET100, BCL2L13, IMP3, DAD1, THEM6, UQCRQ, REEP6, DDX21, PTS, TPI1P2,
ATIC, MACROH2A1, SLC33A2, IMP4, ALDH9A1, CAMK2N1, PSMD2, SMARCA4, GAGE12G, TRPM4, COX8A, LAIR1, ENO1, PITX1, SNHG9, JUND, GAGE2B, EPB41L4A-AS1, RNPS1, SEC61A1, REPIN1, OGT, MCM6, RAN, FAF2,
PPP1R14B, HSPA9, CENPB, MRPS26, PIN1, SAT1, ZNF511, FTL, TMSB10, NOP53, RPS12, CKB, EIF1, GAGE6, RPL36, COX4I1, AMY1C, HGS, NCSTN, CTSL, PPP6C, TST, DNAJC8, DNLZ, CDC37,
SNRPD2, SNAPC2, TMED3, NDUFB2, RPL35A, RPL7A, SURF6, UBE2E2, EIF3D, TUG1, SUN2, PRAC1, PHGDH, CMC2, TOMM40, RUSC1, NDUFA8, ZFAND5, DNAJA1, GSPT1, SMCO4, MSRB2, FAU, NFKBIA, NOL11,
CDC20, SLC25A22, ANP32B, COX6C, PIK3R2, SCARB2, HNRNPAB, TOMM22, PNPO, PUF60, UBE2M, CDC42EP4, PSAP, TBCA, SEM1, SUMO3, IFITM2, MCM7, NONO, TMED10P1, VMP1, NAA20, CAMLG, RPL18, ATP5F1B,
SHPK, COMMD3, NEDD8, ATOX1, CD81, FAM174B, NIP7, PPIAL4A, RRM1, HES4, EEF1A1, VAMP8, RRAGA, MRPL17, SRRM1, PARK7, SDHAF2, NOP10, RPLP2, HNRNPA0, HPS6, UBIAD1, CCNI, NDUFB3, PA2G4,
RPL13, RRP36, TOMM6, NDUFA1, BTG1, CTXN1, EEF1A2, COPS3, RUSF1, PPM1G, RPS5, CDCA5, MIF, RPL18A, RPL31, TMEM97, OGA, C19orf48P, EIF3E, RANGAP1, SPATA20
